Pentetic-Acid
Homo sapiens, Enrichr library LINCS L1000 Chem Pert Consensus Sigs

Set type: genes differentially expressed after treatment with a drug or compound
Resource: https://maayanlab.cloud/sigcom-lincs/#/Download

Up-regulated or higher (250):
ABCB7 ABCC4 ACACA ACAT2 ACLY ACSL5 AHNAK2 ALOX5AP AMACR AMD1 AMT ANGPT2 ANKRD11 AOC1 APOA2 APOLD1 ARHGEF6 AUTS2 B4GALT5 BBOX1 BEX1 BEX4 BRD4 BTG3 CA12
CALU CAP2 CASK CCN2 CD200 CD34 CD52 CD69 CDC42 CDC42EP3 CDH2 CDK14 CDK2AP1 CDK6 CEBPD CETN2 CHMP4A CLDN10 CMTM6 CNN1 CNN3 COG7 COLEC12 CPE CRABP2
CST3 CST7 CTSG CTSZ CWH43 CXADR CXCL14 CXCR4 CYTL1 DEFB1 DES DHRS3 DIAPH1 DLC1 DLD DOK5 DUSP1 DUSP2 ECI2 EFHC2 EFNB2 EFNB3 EHF EMX2 ENC1
ENO2 ESR1 F2R FAM131A FAM171A1 FBN2 FBXL5 FERMT2 FHL1 FLNA FLOT1 FLT1 FOXF1 FYB1 G0S2 GDF15 GJA1 GLIPR1 GNAI1 GPC3 GPR88 GPX1 GPX3 GRB7 GSTA4
GULP1 HACD1 HNRNPA0 HOXB7 HPGDS HPN HSPB8 IDO1 IFRD1 IFRD2 IRAK1 ITGA6 ITGAM ITGB2 ITPR1 JUN KCTD12 KHDRBS3 KIAA0753 KIF20A KIF5B KIF5C KIT KLK3 KRAS
KRT15 LARP6 LDB2 LGMN LMNB1 LOX LPP LTBP1 LTF LYPD1 LYZ MAGEH1 MALT1 MAOB MAP2K6 MDK MECOM MED1 MLF1 MMRN1 MNDA MOAP1 MRPL33 MS4A4A MS4A6A
MUC16 MUC4 NCK1 NELL1 NEO1 NETO2 NISCH NME4 NOX4 NPTX2 NPY NQO1 NRP1 OLFM1 OSMR P3H2 PALMD PAMR1 PCGF2 PDZK1 PIP4K2B PIR PLCB1 PNMA2 PODXL
PRDX4 PRKAB1 PRKCB PRKCQ PRR7 PRUNE2 PSMG1 PTGS2 PTH2R RAB3B RAD23B RAI14 RAMP1 RANBP9 RAP2C RASGRP1 RBBP8 RBKS RESF1 RGCC RGS1 RGS4 RIMBP2 RPL10 RPS4Y1
RPS6KC1 RRAGB RRM1 S100A9 SAMSN1 SCARB1 SCD5 SCGB2A1 SEMA3F SERPINA1 SFRP1 SHB SIK1 SKAP1 SLC1A3 SLC2A3 SLC44A4 SLC7A11 SMC1A SNCA SNRPD1 SOX11 SOX17 SPATS2 SPON1
SPRY2 STEAP1 STK17A SV2A TAF15 TAL1 TARP TBL1X TCN1 TFF1 TGM2 THBS4 TSPAN1 TYMS TYROBP UBE2E1 UBE2G2 UBE3A UBQLN2 USP14 USP3 WFDC2 YRDC ZMYM2 ZNF423

Down-regulated or lower (248):
ABCA2, ABCA8, ACTA2, ADD3, ADGRE2, ADGRG6, ADK, ADO, AEBP1, AKR7A3, ALCAM, AMIGO2, AOX1, APOD, ARHGEF40, ASPN, ASS1, ATP6V1A, AVPI1, AZGP1, BACH2, BBX, BGN, BIK, BLNK,
C1QTNF1, C9, CALCA, CAST, CAT, CCL2, CCL21, CCNB1, CD302, CD3E, CD44, CDC25B, CDC45, CDIPT, CEMIP2, CEP57, CFD, CFH, CHEK1, CHGB, CLDN3, CLEC3B, CLIC3, CNOT4, CNPY3,
COL10A1, COL11A1, COL14A1, COL3A1, COL6A2, COQ8A, COX7C, CPS1, CRABP1, CRIP2, CRISPLD2, CRYBG3, CTH, CTSK, DCN, DGKA, DHRS2, DLX2, DNAJA3, DNAJC12, DNAJC6, DSG2, EFHD1, EGR1, EGR2,
EIF5, EMP2, ENPP1, EPB41L4B, EPHA3, EPHX1, ERMP1, F5, FABP1, FAM53B, FBP1, FDXR, FGF1, FGFR2, FRAT1, FST, FXYD5, GALNT3, GALNT7, GATM, GCH1, GDPD3, GOLGA8A, GPM6B, GPNMB,
GPRC5A, GPX2, GREM1, HAL, HAMP, HGF, HMG20B, HSD17B2, ID1, IFI44L, IFI6, IFIT1, IFIT2, IFIT3, IFIT5, IFITM1, IL16, IL7R, INSIG1, IRF4, IRF7, ISG15, ISLR, JCHAIN, JPT2,
KLF11, KRT20, KRT23, KRT81, KYNU, LCAT, LGALS3BP, LHFPL6, LRRC15, LUM, MAB21L2, MAGEA1, MAGEA12, MAGEA3, MAGEA6, MAN1C1, MAP1A, MCCC2, MCOLN1, MICAL2, MRPS11, MRPS16, MS4A1, MT1E, MT1F,
MT1G, MT1H, MT1HL1, MT1M, MT1X, MT2A, MX1, MYO1D, MYO1E, NAT1, NBPF10, NEBL, NFKBIB, NKX2-1, NPY1R, NRBF2, NRCAM, OAS2, OASL, OAT, OLFML2A, PADI2, PCDH9, PCSK1, PDCD4,
PDE8B, PDGFD, PIP5K1B, PLEKHM1, PLIN2, PLK1, PLS3, PLXNB2, PLXNC1, PMP22, PNMA8A, POLG2, POLR3G, PON3, PPA1, PRAME, PRKCZ, PRPH, PRSS3, PTGDS, PTGER4, PVALB, RAB11FIP1, RAP1GAP2, RELB,
RHBDF1, RHOBTB3, RNF128, ROPN1B, RRP12, RUBCNL, RXRA, S100A11, SCG5, SCGB2A2, SDC4, SDCBP, SIDT2, SIX2, SLC12A2, SLC16A6, SLC31A2, SLC39A4, SOAT1, SORL1, SPIB, SPOCK2, SRD5A1, SRPX, ST3GAL5,
SUSD6, TAX1BP3, TENT5A, TES, TG, TGFBI, THBS2, TIMP2, TKTL1, TM4SF4, TMT1A, TNFRSF17, TPD52, TRIM36, TSPAN13, UGT2B15, UGT2B17, USP6NL, VGLL1, XPNPEP1, ZEB2, ZIC1, ZNF586
